# LJP005 MCF7 3H-linsitinib-0.37

Organism: Homo sapiens
Source: Enrichr library LINCS L1000 Chem Pert
Set type: genes differentially expressed after treatment with a drug or compound
Resource: https://clue.io/

Up-regulated or higher (88):
FGL2, CDKN1B, CBR3, PCCA, PROS1, IGL, PDE10A, KLF2, TNFSF10, CYP1B1, GPRC5B, GRB7, S100A2, CSGALNACT1, HLA-F, RND3, NRIP1, SLC25A14, UCHL1, PSMB8, AKR1C1, APOD, ADGRE5, TLE1, TRIB2,
IGHM, IGF1R, FUCA1, CYP1A1, FBXO11, H1-2, GSDMB, TIPARP, N4BP2L1, PAN2, HLA-DQB1, IRS2, DEPP1, KLHL24, KIF14, CNN3, GADD45B, MATN2, RARRES1, ITM2C, ABCC4, PDGFD, HCP5, KRT81, COCH,
FABP6, AKR1C2, HLA-B, CEMIP2, CD55, E2F2, EPHB2, OXTR, HSD17B11, MUC2, HLA-G, LXN, BTN3A2, SPTBN1, VEGFA, HLA-DQA1, ALDH1A3, MYLIP, ELOVL5, BTN3A3, CHN1, NEDD9, SFRP4, FOS, PSMB9,
PLAT, TDO2, INPP4B, MARCKS, EPS8, HERPUD1, ALOX5, HLA-C, GDF15, YBX3, FOSB, LEF1, HLA-E

Down-regulated or lower (50):
ADRB2, AGT, ANXA9, C1orf116, CAMK2N1, CGA, CHAC1, CKB, CLDN18, CLIC3, CLU, CRYAB, CX3CR1, DBI, EIF5A, FAM107A, FGFR4, FYN, G0S2, GPM6B, GSTA4, HERC6, HOPX, ID4, IFI44L,
IFRD2, IL1RN, KRT14, LTF, OASL, PDLIM1, PEG3, PGC, PLAUR, PLLP, PTGDS, RAP1GAP2, S100A10, S100A8, S100P, SERPINB2, SFN, SHB, SOX9, SPP1, TFF2, TGFBR2, TM4SF1, TRPS1, TSPAN13
